Organism: Mus musculus
Source: Enrichr library Gene Perturbations from GEO
Set type: genes differentially expressed after knockdown, knockout, mutation or overexpression of the named gene
Resource: http://www.ncbi.nlm.nih.gov/geo/

Up-regulated or higher (337):
5031439G07Rik, A530040E14Rik, Acot7, Actg1, Adam8, ADSS, AI607873, Akt1, Aldoa, Angptl2, Anp32b, Anpep, Anxa1, Anxa2, Anxa4, Anxa5, Aopep, Ap3b1, Apobec1, App, Arf1, Arhgdia, Arpc4, Asf1b, Atp6v0b,
Atp6v0c, B4galt3, Bach1, Basp1, Bckdk, Bcl3, Bin1, Birc5, Bsg, C3ar1, C5ar1, Cadm1, Calm1, Casp1, Casp4, Cbfb, Ccl12, Ccl2, Ccl3, Ccl4, Ccl7, Ccl9, Ccnb1, Ccnb2, Ccr1,
Cd24a, Cd53, Cd9, Cd99, Cdc42, Cdk1, Cdkn2d, Cebpd, Cfl1, Ch25h, Ckb, Cks2, Clic1, Clic4, Clptm1l, Cmpk1, Cmtm7, Cog6, Coro1c, Crip1, Cript, Cs, Csrp1, Cstb, Ctsa,
Ctsb, Ctsd, Ctse, Ctss, Cxcl10, Cyba, Cyfip1, Cytip, Dab2, Daxx, Dck, Degs1, Dnaaf10, Dok2, Dr1, Dscaml1, Dynll1, Eef1a1, Eif1, Eif1a, Eif2s1, Eif2s3x, Eif3l, Emp1, Eno1b,
Erdr1x, Esd, Esyt1, Extl3, Fcgr2b, Ftl1-ps2, Fuca1, Fxyd5, G6pd2, Gabarap, Gadd45g, Gapdh, Gbp2, Gbp2b, Gbp3, Gbp7, Gch1, Gclm, Get3, Ggta1, Glrx, Gltp, GM19286, GM2397, Gm7367,
Gm7592, Gnai2, Gnas, Gnb1, Gnb2, Gpr137b, Grina, Gtf2f2, Gsr, H2-D1, H2-K2, H2-T18, H2ax, H3f3b, Hck, Hif1a, Hmox1, Hnrnpl, Hsp90aa1, Dap, Id1, Id2, Ier3, Ifi202b, Ifi204,
Ifi211, Ifi30, Ifi47, Ifit1, Ifit2, Ifitm3, Ifnar1, Igf2bp2, Igtp, Il10, Il17ra, Il1rn, Il4ra, Iqgap1, Irf1, Irf8, Irgm1, Irgm2, Itgb1, Itgb2, Itgb7, Jun, Jund, Kcnn4, Mpp1,
Klf6, Krt36, Lbr, Ldha, Lgals1, Lilrb4a, Lilrb4b, Litaf, Lmna, Lrrc59, Lsp1, Ly6a, Ly6e, Lyz2, Macf1, Mapk6, Mcl1, Mcoln2, Mdfic, Mgst3, Midn, Mmp12, Mob1a, Morf4l2, Msn,
Msr1, Msrb1, Mt1, Mt2, Mthfd2, Mx2, Myadm, Myd88, Myl12a, Nampt, Napa, Ndrg1, Nfe2l2, Noct, Npc1, Npy, Tec, Ocel1, Ogdh, Id3, Ostf1, Pabpc1, Pcbp1, Pgam1, Pim1,
Pira13, Pirb, Pkm, Plk2, Plp2, Plscr1, Pltp, Pnp, Polr2f, Ppp1r18, Ppp2r1a, Ppp3r1, Ppp4c, Prc1, Prdx1, Prr13, Psma6, Psmb2, Psmb3, Psmd8, Ptms, Ptpn1, Pum2, Pmp22, Rab7,
Rabac1, Rac1, Rac2, Raet1a, Ran, Ranbp1, Rap1gds1, Rars1, Rbms1, Rela, Retreg1, Retreg2, Rhog, Rin2, Rnf141, Zfp36, Rnf149, Rnf19b, Rnh1, Rpl41, Rps3, Rsl24d1, S100a11, S100a6, Saa3, Selplg,
Septin7, Septin9, Spp1, Shisa5, Sirpa, Skap2, Slc11a1, Slc12a7, Slc2a1, Slfn2, Smpdl3a, Snrpb, Snx2, Socs1, Xdh, Ssr3, Stat3, Stom, Stx7, Susd6, Sypl1, Tagln2, Taldo1, Tapbp, Tgfb1,
Tgtp1, Tiparp, Tkt, Tle3, Tle5, Tln1, Tmed10, Tmsb10, Tnfaip2, Tnfrsf1a, Tpi1, Tpm4, Tra2b, Trim25, Trim28, Tspo, Tuba1a, Tuba1b, Tuba1c, Tubb3, Tubb5, Tubb6, Twf2, Txn1, Txnrd1,
Ubc, Ube2s, Usp18, Vapa, Vav1, Vps26a, Ywhag, Ywhah, Ywhaz, Zfand5, Zfp281

Down-regulated or lower (263):
Acaa1a, Acaa2, Acadm, Actb, Actr2, Adgre1, AF251705, Ahnak, Akirin2, Akr1a1, Akr1c13, Aldh2, Apoc2, Apoe, Arl6ip1, Arpc2, Asah1, Atf4, Atp5c1-ps, Atp5f1a, Atp5f1c, Atp5f1e, Atp5if1, Atp5mj, Atp6v1g1,
AU020206, B2m, BC005537, Bnip3l, Bola2, Brk1, Btg2, C1qa, C1qb, C1qc, Cacul1, Ccng2, Ccr2, Ccr5, Cd14, Cdk9, Cdkn1a, Chd4, Clk1, Clta, Copa, Cope, Cox6c, Cox7b, Cox7c,
Cpt1a, Csf1r, Cst3, Ctla2a, Ctla2b, Ctsl, Cxcr4, Cyb5a, Dbi, Ddit3, Ddx3y, Eid1, Eif2s3y, Eif3k, Eng, Epn1, Erh, Erp29, Evi2a, Folr2, Fth1, Fxyd2, Gas6, Gdf3, Glmp,
Glrx3, Gm10221, Gm11353, Gm15772, GM19558, Gm44502, Gm6570, Gnai3, Gng5, Gpx4, Gsn, Gsto1, Gstp1, H2ac6, H2az1, H2az2, Herpud1, Hk1, Hmgn1, Hnrnph1, Hpgd, Hprt1, Hsd17b11, Hsp90ab1, Hsp90b1,
Hspa1b, Hspa5, Ifi27l2a, Inppl1, Itm2b, Itm2c, Lamp1, Lamtor2, Laptm5, Lgals3, Lgmn, Lmo2, Lst1, Ly86, Lyl1, Maf1, MARC2, Marcks, Mdm2, Mgst1, Mia2, Mir686, Mpeg1, Mrfap1, Mrpl20,
Mrpl27, Mrps12, Mrps21, Mthfr, Naca, Ncf4, Ndufa2, Ndufb11, Ndufb5, Ndufb7, Ndufs2, Ndufs3, Necap1, Necap2, Nherf1, Nop10, Npc2, Npm1, Nucleolin, Park7, Pcyox1, Pisd, Plekhb2, Pls3, Pon2,
Ppia, Prdx5, Cap1, Psmb4, Psmc6, Ptma, Ptpro, Qdpr, Rab5c, Rab5if, Rack1, Rbm3, Rere, Rgs2, Rmnd5a, Rnaset2a, Rnf10, Romo1, Rpl10, Rpl10a, Rpl13, Rpl13a, Rpl18, Rpl19, Rpl21,
Rpl23a, Rpl27a, Rpl27a-ps4, Rpl28, Rpl3, Rpl34, Rpl36, Rpl37, Rpl37a, Rpl5, Rpl6, Rpl7, Rpl7a, Rpl8, Rplp0, Rplp1, Rps10, Rps11, Rps15a, Rps16-ps2, Rps17, Rps18-ps6, Rps19, Rps23, Rps24,
Rps26, Rps27a, Rps27rt, Rps28, Rps3a1, Rps4x, Rps5, Rps6, Rps7, Rpsa-ps10, Rsrp1, Rtn3, Rtn4, S100a13, S100a4, Saraf, Scarb2, Sdhb, Sec11a, Sec61g, Selenof, Selenot, Sem1, Serinc3, Serp1,
Serpinb6a, Sesn1, Sft2d1, Sgk1, Slc25a11, Slc25a4, Slirp, Snrpg, Snx3, Socs3, Sod1, Sptssa, Sqstm1, Stab1, Stmn1, Sumo3, Tgfbi, Tgif1, Tmem160, Tmem234, Tmem38b, Tmsb4x, Tomm7, Txnip, Tyrobp,
Ubb, Ugdh, Unc93b1, Uqcr10, Uqcrb, Uqcrh, Use1, Vamp8, Wbp1l, Ybx1, Ypel3, Zfp36l1, Zfp36l2

Set: Socs3 KO mouse GSE411 sample 2451
Study: GSE411
